# CPC014 A375 6H-s1152-10.0

Organism: Homo sapiens
Source: Enrichr library LINCS L1000 Chem Pert
Set type: genes differentially expressed after treatment with a drug or compound
Resource: https://clue.io/

Up-regulated or higher (43):
NPR2, CCND2, DCAF11, CUL9, DDB2, PPFIBP1, ARHGAP35, JUN, HNRNPA3, ACKR4, CCDC25, HUS1, GRM4, IGF1R, FBXO9, ERG28, RASA1, GFPT1, COLQ, IGFBP1, CBLL1, CDC14B, IGHM, NPM1, CDH3,
HLA-DRA, KLHL20, ENPP1, NPM3, NFIB, PLEKHH3, IMPDH1, TCF3, HUNK, B9D2, COPS8, ATAD2, AFF1, C2CD5, APMAP, ITGBL1, BTF3P11, TMEM230

Down-regulated or lower (40):
ABCA5 ABCA6 ACSBG1 ADAM23 AKR1B1 ALX3 AMACR ASMTL ATP6V0C ATXN7L1 AZGP1 BHLHE40 BRCA1 CA4 CACNB1 CARMIL1 CASP6 CCL5 CCND3 CDKN2D COMMD8 CTRB2 CTSD DPP6 EHD1
EIF2B3 FZD7 GABRA4 GAPDH GOLGB1 HDAC6 HLA-DMA HOXD10 JPT2 LINC01565 MAU2 RAB11FIP2 SCP2 SH3BP5 TERF2IP
